# Neratinib_SNU-1

Organism: Homo sapiens
Source: Harmonizome dataset Tahoe Therapeutics Tahoe 100M Perturbation Atlas
Set type: drug perturbation
Association: gene-drug perturbation associations by differential expression of gene following drug perturbation
Measurement: gene expression by RNA-seq

Neratinib perturbation in SNU-1 cell line (Tahoe Therapeutics)

Increased expression (100):
PABPC1 NFAT5 VMP1 HSP90AB1 TTC3 PCBP2 TXNIP HSP90B1 LOXL3 PPP3CA RBPJ S100A6 PKM PRDX2 LDHA WDR43 MINDY2 CPED1 CD47 TJP1 HSPA5 RHOA SRRM2 CSF1 CALR
EGFR SSR1 SHC1 DSTN CITED2 PHLDA1 MT2A DUSP4 ARF4 RBM25 NQO1 POTEF CAVIN2 ERO1A EIF4G1 PDE7B PICALM MLEC GCNT1 APLP2 CYP51A1 PLEKHA4 EIF2AK2 B2M ACACA
HSP90AA1 ATP5F1A ELOVL5 CCNL1 STAU2 GLI3 PPP1R9A PLXNA2 RNF145 TSC22D1 FXR1 NPAS2 PIBF1 PFN1 MBNL1 PPP1R15A CD46 SYNCRIP IFITM1 WDFY3 BICD1 HDLBP ZRANB2 WASF2 EIF4B
KDELR1 GTF2F2 DDX18 BNIP3 EIF4A2 HSPD1 RUSC2 EEF1G MED13 ALKBH5 ATP7B PCBP1 ATXN2 SRRM1 NEBL HDGF LAMTOR5 ARF1 NUP58 CNOT6L ROCK1 RBMS2 VIRMA CHD9 TPK1

Decreased expression (100):
- GAPDH (glyceraldehyde-3-phosphate dehydrogenase)
- TPT1 (tumor protein, translationally-controlled 1)
- PDE4D (phosphodiesterase 4D)
- B3GALT1 (beta-1,3-galactosyltransferase 1)
- AHNAK (AHNAK nucleoprotein)
- BMP10 (bone morphogenetic protein 10)
- RPS6 (ribosomal protein S6)
- TXNRD1 (thioredoxin reductase 1)
- RPS8 (ribosomal protein S8)
- CAMTA1 (calmodulin binding transcription activator 1)
- MKI67 (marker of proliferation Ki-67)
- RBMS3 (RNA binding motif single stranded interacting protein 3)
- GBE1 (1,4-alpha-glucan branching enzyme 1)
- ACTG1 (actin gamma 1)
- RPLP1 (ribosomal protein lateral stalk subunit P1)
- RPL26 (ribosomal protein L26)
- GLI2 (GLI family zinc finger 2)
- SOX6 (SRY-box transcription factor 6)
- RPL9 (ribosomal protein L9)
- CCND1 (cyclin D1)
- TM4SF1 (transmembrane 4 L six family member 1)
- DLG1 (discs large MAGUK scaffold protein 1)
- RPL34 (ribosomal protein L34)
- EEF1A1 (eukaryotic translation elongation factor 1 alpha 1)
- FUS (FUS DNA/RNA binding protein)
- VCL (vinculin)
- DIAPH3 (diaphanous related formin 3)
- TBC1D22A (TBC1 domain family member 22A)
- PRELID2 (PRELI domain containing 2)
- RPL35A (ribosomal protein L35a)
- ANXA1 (annexin A1)
- PDGFC (platelet derived growth factor C)
- S100A10 (S100 calcium binding protein A10)
- NUCKS1 (nuclear casein kinase and cyclin dependent kinase substrate 1)
- RPS24 (ribosomal protein S24)
- H1-4 (H1.4 linker histone, cluster member)
- S100A4 (S100 calcium binding protein A4)
- RPL38 (ribosomal protein L38)
- PTMA (prothymosin alpha)
- RPS2 (ribosomal protein S2)
- SPATS2L (spermatogenesis associated serine rich 2 like)
- ANKRD12 (ankyrin repeat domain 12)
- RPS21 (ribosomal protein S21)
- FNIP1 (folliculin interacting protein 1)
- APP (amyloid beta precursor protein)
- CAMKMT (calmodulin-lysine N-methyltransferase)
- RPL12 (ribosomal protein L12)
- CD55 (CD55 molecule (Cromer blood group))
- SPRY1 (sprouty RTK signaling antagonist 1)
- RPS23 (ribosomal protein S23)
- SLC38A2 (solute carrier family 38 member 2)
- DYRK1A (dual specificity tyrosine phosphorylation regulated kinase 1A)
- ERC2 (ELKS/RAB6-interacting/CAST family member 2)
- ANLN (anillin, actin binding protein)
- RPS17 (ribosomal protein S17)
- USP34 (ubiquitin specific peptidase 34)
- ZEB1 (zinc finger E-box binding homeobox 1)
- ANKRD11 (ankyrin repeat domain 11)
- TASOR2 (transcription activation suppressor family member 2)
- NAP1L1 (nucleosome assembly protein 1 like 1)
- ARHGEF10 (Rho guanine nucleotide exchange factor 10)
- TBL1XR1 (TBL1X/Y related 1)
- WSB1 (WD repeat and SOCS box containing 1)
- XPO1 (exportin 1)
- IMMP2L (inner mitochondrial membrane peptidase subunit 2)
- MAPK8 (mitogen-activated protein kinase 8)
- RPL4 (ribosomal protein L4)
- ATP9B (ATPase phospholipid transporting 9B)
- MACROD2 (mono-ADP ribosylhydrolase 2)
- MAP4 (microtubule associated protein 4)
- AP2B1 (adaptor related protein complex 2 subunit beta 1)
- MEF2A (myocyte enhancer factor 2A)
- RPL7A (ribosomal protein L7a)
- PHF3 (PHD finger protein 3)
- RPL30 (ribosomal protein L30)
- KPNB1 (karyopherin subunit beta 1)
- HJURP (Holliday junction recognition protein)
- HSPH1 (heat shock protein family H (Hsp110) member 1)
- RPL17-C18orf32 (RPL17-C18orf32 readthrough)
- SMC4 (structural maintenance of chromosomes 4)
- TUBB4B (tubulin beta 4B class IVb)
- IRF2BP2 (interferon regulatory factor 2 binding protein 2)
- HSPA9 (heat shock protein family A (Hsp70) member 9)
- FAM162A (family with sequence similarity 162 member A)
- HIVEP2 (HIVEP zinc finger 2)
- RPS12 (ribosomal protein S12)
- RPL32 (ribosomal protein L32)
- PDE8A (phosphodiesterase 8A)
- HNRNPK (heterogeneous nuclear ribonucleoprotein K)
- HNRNPA2B1 (heterogeneous nuclear ribonucleoprotein A2/B1)
- JMJD1C (jumonji domain containing 1C)
- ALDH3A2 (aldehyde dehydrogenase 3 family member A2)
- PAN3 (poly(A) specific ribonuclease subunit PAN3)
- UBC (ubiquitin C)
- ITGB1 (integrin subunit beta 1)
- SDK1 (sidekick cell adhesion molecule 1)
- RPL36 (ribosomal protein L36)
- MYCBP2 (MYC binding protein 2)
- MNAT1 (MNAT1 component of CDK activating kinase)
- GLS2 (glutaminase 2)
